Organism: Homo sapiens
Source: Harmonizome dataset CMAP Signatures of Differentially Expressed Genes for Small Molecules
Set type: small molecule perturbation
Association: gene-small molecule associations by differential expression of gene following small molecule perturbation
Measurement: gene expression by microarray

Increased expression (98):
ARL4D ATF7 EXD3 EFEMP2 ZNF362 RASAL2 RFTN1 CD53 AP4E1 HHLA1 UPF3A TPMT ANP32A-IT1 GSTM5 CFAP410 RREB1 COL5A1 KIAA0930 KDR ACACB EPHB2 JAG1 SPTBN1 CLEC7A CES3
COQ8B GNPTAB HOXB9 SLC3A1 GK2 UBE2I S100A9 GNG7 LAMC2 HAP1 ANGPTL2 WLS OSBPL10 ZFYVE9 PDE4DIP RAG1 ATXN2L MED16 ATF5 RPAIN TRIM21 MARK4 PLEKHF1 SSX1 RNF39
MXD4 PRR5 SPON2 CFLAR OAZ3 SBNO1 PGAP1 FSCN1 NEURL1 APOBEC3C OR2F1 DUSP26 CRY2 SP100 NGDN ACTR8 SIDT2 COL4A1 COQ7 PLCB2 SLC43A3 APBB2 WIPF1 HPSE2 FHL1
PLXNA2 GRK5 DOC2B PTPRN2 NYX POPDC3 DOK4 PPIL2 ZC2HC1C ZNF419 BICDL1 ISL1 AK1 PHLDA1 BRINP2 EPHX3 MRPS18C GAB1 SPPL2B MCM3AP GNG13 TAOK2 RAD51

Decreased expression (99):
- ACADSB (acyl-CoA dehydrogenase short/branched chain)
- ADAM23 (ADAM metallopeptidase domain 23)
- AGPAT3 (1-acylglycerol-3-phosphate O-acyltransferase 3)
- AMH (anti-Mullerian hormone)
- AMT (aminomethyltransferase)
- APLP1 (amyloid beta precursor like protein 1)
- ARHGDIB (Rho GDP dissociation inhibitor beta)
- ATP8B2 (ATPase phospholipid transporting 8B2)
- C8ORF60
- CD82 (CD82 molecule)
- CDON (cell adhesion associated, oncogene regulated)
- CLDN15 (claudin 15)
- CLN6 (CLN6 transmembrane ER protein)
- CNR2 (cannabinoid receptor 2)
- CXXC4 (CXXC finger protein 4)
- CYP2B7P (cytochrome P450 family 2 subfamily B member 7, pseudogene)
- DACH1 (dachshund family transcription factor 1)
- DYSF (dysferlin)
- EFHD2 (EF-hand domain family member D2)
- ERN2 (endoplasmic reticulum to nucleus signaling 2)
- F3 (coagulation factor III, tissue factor)
- FGL1 (fibrinogen like 1)
- FLRT3 (fibronectin leucine rich transmembrane protein 3)
- FRK (fyn related Src family tyrosine kinase)
- FRS2 (fibroblast growth factor receptor substrate 2)
- GABRA2 (gamma-aminobutyric acid type A receptor subunit alpha2)
- GPC3 (glypican 3)
- GPR27 (G protein-coupled receptor 27)
- GSTM2 (glutathione S-transferase mu 2)
- H2BC15 (H2B clustered histone 15)
- HDAC11 (histone deacetylase 11)
- HOXD11 (homeobox D11)
- HPS6 (HPS6 biogenesis of lysosomal organelles complex 2 subunit 3)
- IFITM1 (interferon induced transmembrane protein 1)
- INPP5J (inositol polyphosphate-5-phosphatase J)
- JHY (junctional cadherin complex regulator)
- KANSL1L (KAT8 regulatory NSL complex subunit 1 like)
- KCTD7 (potassium channel tetramerization domain containing 7)
- KLHL12 (kelch like family member 12)
- KREMEN2 (kringle containing transmembrane protein 2)
- LHX6 (LIM homeobox 6)
- LOC100286895 (cell division cycle 27 homolog pseudogene)
- LRCH1 (leucine rich repeats and calponin homology domain containing 1)
- LRIG1 (leucine rich repeats and immunoglobulin like domains 1)
- LRRC37A2 (leucine rich repeat containing 37 member A2)
- LY6D (lymphocyte antigen 6 family member D)
- LYRM9 (LYR motif containing 9)
- MBOAT2 (membrane bound glycerophospholipid O-acyltransferase 2)
- MRAS (muscle RAS oncogene homolog)
- MRNIP (MRN complex interacting protein)
- NACA2 (nascent polypeptide associated complex subunit alpha 2)
- NAG18
- NKAIN1 (sodium/potassium transporting ATPase interacting 1)
- NR1H2 (nuclear receptor subfamily 1 group H member 2)
- OR7E156P (olfactory receptor family 7 subfamily E member 156 pseudogene)
- OTUB2 (OTU deubiquitinase, ubiquitin aldehyde binding 2)
- OVOL1 (ovo like transcriptional repressor 1)
- PDE12 (phosphodiesterase 12)
- POLH (DNA polymerase eta)
- POM121 (POM121 transmembrane nucleoporin)
- PRAF2 (PRA1 domain family member 2)
- PRR4 (proline rich 4)
- RAB30 (RAB30, member RAS oncogene family)
- RBL1 (RB transcriptional corepressor like 1)
- RIBC2 (RIB43A domain with coiled-coils 2)
- RIN2 (Ras and Rab interactor 2)
- RLN1 (relaxin 1)
- ROBO1 (roundabout guidance receptor 1)
- SAMD9 (sterile alpha motif domain containing 9)
- SCN1B (sodium voltage-gated channel beta subunit 1)
- SDC3 (syndecan 3)
- SLC12A8 (solute carrier family 12 member 8)
- SLC22A14 (solute carrier family 22 member 14)
- SLC2A11 (solute carrier family 2 member 11)
- SLC35F5 (solute carrier family 35 member F5)
- SLC67A1-AS (SLC67A1 antisense RNA)
- SMG9 (SMG9 nonsense mediated mRNA decay factor)
- SOWAHC (sosondowah ankyrin repeat domain family member C)
- SPRR2B (small proline rich protein 2B)
- SSBP3 (single stranded DNA binding protein 3)
- TENT5C (terminal nucleotidyltransferase 5C)
- TFAP4 (transcription factor AP-4)
- TLE5 (TLE family member 5, transcriptional modulator)
- TLN1 (talin 1)
- TMA16 (translation machinery associated 16 homolog)
- TNFSF9 (TNF superfamily member 9)
- UNC119 (unc-119 lipid binding chaperone)
- VAX2 (ventral anterior homeobox 2)
- VNN2 (vanin 2)
- WDCP (WD repeat and coiled coil containing)
- XK (X-linked Kx blood group antigen, Kell and VPS13A binding protein)
- ZBTB22 (zinc finger and BTB domain containing 22)
- ZFP37 (ZFP37 zinc finger protein)
- ZNF141 (zinc finger protein 141)
- ZNF35 (zinc finger protein 35)
- ZNF350 (zinc finger protein 350)
- ZNF669 (zinc finger protein 669)
- ZNF711 (ZFX family zinc finger ZNF711)
- ZNF747 (zinc finger protein 747)

Gene set: heptaminol-6015
